Cisplatin-2 mg/kg in Saline-Rat-Spleen-5d
Rattus norvegicus, Enrichr library DrugMatrix

Set type: genes differentially expressed in rat or human cells and tissues after a compound
Resource: https://ntp.niehs.nih.gov/drugmatrix/

Up-regulated or higher (261):
Abi3bp, Acaa2, Acp5, Adamtsl2, Adamtsl4, Add3, Adgre5, Adora3, Aif1, Akr1b1, Aldh3a2, Alpk3, Angel2, Ankmy2, Apoe, Arid2, Arl2bp, Arl5c, Arrb2, Asxl1, Baat, Banf1, Bloc1s2, Bri3, Bst1,
C1qb, C1qc, C2, Capn15, Cav1, Cavin3, Cblb, Ccl5, Ccl6, Ccng1, Cdc42, Cdh1, Cdk11bl1, Cdk19, Cebpd, Chst10, Churc1, Cib1, Clic2, Clk4, Clu, Cnot7, Cnp, Copb2, Cops9,
Cotl1, Cox7a2l, Cr1l, Ctss, Cxcl10, Cxcl11, Cyb561a3, Dab2ip, Dalrd3, Dbndd2, Ddi2, Ddx50, Ddx6, Diaph1, Dlc1, Dlgap4, Dmac1, Dusp2, Ece1, Efr3a, Eif3h, Enc1, Faap24, Fabp4, Fam3a,
Fcf1, Fcgr3a, Fermt3, Fgl2, Fkbp1a, Foxa3, Foxn3, Fundc1, Ghdc, Glcci1, Gldc, Glod5, Glul, Gmfg, Gnb1, Golga7, Gpsm3, Gpx3, Gsta2, Gstp1, Gstt3, Hfe, HIAT1, Hmga2, Hrg,
Hrk, Htra1, Ibsp, Ifngr1, Igfbp3, Il2rb, Inhbe, Itgb2, Jam2, Kank1, Katnbl1, Klf9, Kmt2b, Kti12, Lage3, Laptm4b, Laptm5, Ldhb, Leng9, Lmcd1, LOC120101643, LOC494529, LOC498277, Lrp1, Lsp1,
Ly86, Lypla2, Maf, Mag, Marchf6, Mbd3, Med1, Mfge8, Mgat3, Mgmt, Mgp, Mmp2, Mpnd, Mrps5, Mtmr10, Mtus1, Ndufb11, Nek7, Nkg7, Nlgn2, Npc2, Nptxr, Npy, Orai1, Osbpl9,
P2rx2, Pabir1, Pan3, Papss1, Pcsk7, Per1, Pgm5, Phlda3, Phldb1, Pik3cd, Pip5k1c, Pkd2, Pkdcc, Pklr, Plaat3, Pld2, Plekha1, Plpp3, Pmvk, Pnpla2, Pnrc1, Polr1h, Popdc2, Ppp2cb, Ppp3ca,
Ppp4r1, Ppp4r3a, Prkd2, Prkd3, Prpsap2, Psmb10, Psmd11, Psme2, Ptprj, Pttg1ip, Ramp2, Rapgef5, Rbis, Rere, Rfx7, Rheb, Rnase4, Rpl21, Rpl39, Rps11, RT1-DMa, Rtl8a, Sars1, Scn4a, Scn7a,
Sdcbp, Septin1, Septin4, Serp1, Serpinb9, Serping1, Serpini2, Sert1, Sesn1, Shisa5, Slc35b3, Slc40a1, Slc50a1, Slk, Slpi, Slu7, Smad5, Smap2, Snx5, Spon2, St3gal6, Stap1, Stat3, Stt3b, Sult1a1,
Sumo3, Syk, Sypl1, Tacr1, Taldo1, Tbc1d2b, Tgfbr1, Timp2, Tmed7, Tmem128, Tmem176a, Tmub1, Tnf, Tns1, Tor1aip1, Tpt1, Triobp, Trnt1, Tsc22d3, Tsc22d4, Tspan3, Tuba1b, Txnip, Tyrobp, Ubl3,
Uhrf2, Usp2, Vdac2, Vps51, Vps72, Wdr83os, Yipf1, Zfp36l1, Zfp36l2, Zfx, Zup1

Down-regulated or lower (339):
Abcb10 Abtb1 Acta2 Actl6a Acyp1 Akap17a Akt2 Alad Alas2 Alox15 Als2cl Amfr Amy2-ps2 Anp32e Anxa1 Apeh Arf5 Arhgap11a Asns Atosb Atp5f1a Atp5f1d Atp5mc1 Atp5mc2 Atp5mc3
Atp5mf Atp6v0b Bach1 Bcas2 Bin1 Bnip3l Bola3 Bpgm C17h6orf62-ps1 C1qa Ca2 Carhsp1 Ccna2 Cd36 Cd37 Cd40 Cd74 Cdc25b Cdc45 Cdca4 Cdca8 Cdk1 Cdkn2c Cdr2 Cela1
Cenpt Cfl1 Ciao2a Cisd1 Cks2 Clcn1 Clps Clta Cmpk1 Cnn2 Cnot8 Cnppd1 Copa Cox5a Cox7b Cpa1 Cpb1 Cpeb4 Creg1 Creld2 Ctbp1 Ctla2a Ctrl Cxcl12 Cycs
Dapk1 Dek Dennd5a Dhrs1 Dhrs11 Dido1 Dlgap5 Dnajc8 Dnajc9 Dohh Dpf1 Dus1l Dusp7 Dut Dynll1 Eef1b2 Eef1e1 Eef1g Eif2s2 Eif4a1 Eif4e2 Eif5b-ps1 ELA2 Emb Ewsr1
Exoc3l4 Fam117a Fam89b Fbxo7 Fcmr Fcna Fcnb Fech Fen1 Fkbp11 Flna Fn3k Fth1 Furin Gabarap Gadd45a Gata1 Gclm Gda Gdi2 Ggh Gpha2 Grn Gtpbp2 Guk1
Gypc H2ax H2az2 Hal Haus4 Hbs1l Hck Hdac1 Hectd1 Hemgn Hipk1 Hk1 Hmbs Hmgb1 Hmgb2 Hnrnpf Hnrnpm Hp1bp3 Hspa5 Hspa8 Ifrd2 Incenp Ip6k1 Irf7 Isca1
Itm2c Jchain Kcna2 Kcnn4 Kel Khk Kifc1 Pnp Kmt5a Lbr Lcp1 Lgals3bp Lig1 LOC120102456 LOC366772 LOC685548 Lrba Lyl1 Lyz2 Manf Map3k12 Mcm4 Mcm5 Mdc1 Mdh2
Memo1 Minpp1 Mki67 Mkrn1 Mmp14 Mob2 Mpp1 Mpst Mthfd2 Mybl2 Myh9 Mylk2 Nap1l4 Ncapd2 Ncaph2 Ndufb8 Ndufv2 Nedd4l Nedd8 Nfe2 Nherf1 Nme2 Nop58 Npm1 Nudt21
Nup153 Nxt1 Orm1 P4hb Pcbp1 Pck2 Pcna Pecr Pgap6 Pgk1 Phospho1 Pla2g1b Plcl2 Pola2 Pole4 Polr2c Ppp1cb Ppp1cc Ppp1r9b Prc1 Prdx2 Prelid1 Prex1 Prf1 Prg2
Prph Prps1 Psma2 Psma5 Psmb4 Psmb7 Psmc2 Psme4 Ptcd3 Ptgds Ptpn7 Rab29 Rab8b Racgap1 Rack1 Raly Ran Rb1 Rbm3 Rbm39 Rec114 Rexo2 Rfc3 RGD1561181 RGD1564906
Rgr Rhoa Rnf10 Rpl10 Rpl10a Rpl23 Rpl29 Rpl32 Rpl6 Rps10 Rps15 Rps17 Rps19 Rps20 Rps3a Rps6 Rps7-ps20 Rps8 Rpsa Rrm1 Rrp7a Rsad2 RT1-Da S100a4 Sae1
Sdf2l1 Sec22b Secisbp2l Selenof Selenow Septin9 Sfpq Slc16a1 Slc25a3 Slc6a18 Slc7a12 Smco4 Smox Snrpel1 Snw1 Snx3 Sparc Spc24 Spic Srd5a3 Ssna1 Stmn1 Stmp1 Stradb Sub1
Supt16h Sycn Tacc3 Tagln Tardbp Tcp1 Tcp11l2 Tfrc Tln1 Tln2 Tmcc2 Tmed2 Tmem14c Top1 Trak2 Trim28 Trir Tspan8 Tubb4b Tubb5 Uba2 Ube2b Ubqln1 Ubqln4 Ucp2
Uqcrh Urah Urod Use1 Usp32 Usp5 Usp7 Wapl Wbp2 Wipf1 Xpo7 Ybx3 Ypel3 Ypel4
